Organism: Homo sapiens
Source: CM4AI KOLF21J CRISPRi Gene Perturbation Atlas, Harmonizome

Up-regulated genes (208):
TTC36 ST7 GH2 FAM174B ZNF595 TRIM29 AQP8 TCF21 KLF1 HLA-DQB1 CSF3R TCIM OR2T8 SERPINA11 SLC22A14 KCND2 TREX2 ZSCAN18 KLRF2 CD40LG ARGFX TMEM132C APOA2 CFP WFDC3
ERG SIX2 NLRP5 TSPAN8 TBX10 SPI1 ZNF596 SLC39A12 OR10A6 FOXS1 PRAC1 MC5R KCNJ5 USH1G APOF DRD2 H1-6 ANKRD40CL SHC4 PRDX6 CFAP77 SLCO1B3 MS4A1 MTCH2 LY6G6C
OR7D2 CACNA2D4 UQCRHL NR5A1 LMX1B MILR1 CCR9 SAMD15 HDC NOBOX ADTRP OR52K1 NEURL3 LMX1A ZKSCAN7 KHDC3L ULBP1 GPR21 H3-7 MS4A13 STEAP4 KIF27 TAS2R43 SETSIP LOC124900192
OTUD6A PCDHGA7 ZAP70 ADGB DMBX1 PCDHGA4 HSH2D LIMS3 PDCD4 MORC1 TRIM75 CPB2 TMEM95 MYMK EP400 C4BPA C15orf62 OLFML1 SELENOW TMEM200B PTGER3 TSPYL5 MPL MINAR2 SBK3
CUL4B AQR TMEM270 IL1R1 C18orf63 TTLL2 MTMR8 FAAH2 GORASP2 SPACA5 IL1B ARHGAP15 TRIM3 PRSS41 TNFSF10 PECAM1 ZEB2 GLOD5 STMN4 TBC1D26 TSPAN32 KRT7 EPHX4 FKBP1C FAM240A
STK17A SPDYE4 TRIM55 VN1R2 CCNB1 MEOX1 PPP2R3C ANKRD62 APOBEC3H SYTL4 FZD1 EIF3F SEPTIN14 ELOA2 CLDN2 OR7C1 CREB3 DMAC1 SPRR1B OR1B1 OSGIN1 PHF24 OR3A1 SOAT2 TRPV6
SLC17A8 C9orf57 PRDM4 MAGED4 ASGR2 POU6F2 MVB12A NEIL3 LRRC32 OPALIN PATE3 CCDC42 PRR35 ARMH2 ZNF322 TEKT2 LANCL3 C9orf50 FOXG1 DCAF12L2 OR9A4 SLC11A1 GLYATL1B ZC3H11B PLCD4
GUCA1C BDKRB1 SRGN LDHAL6B EDN3 SIX3 ITGAD LCTL KIAA1755 DQX1 GSTT2 CNGB1 PF4V1 GSTM5 CMTR2 GJD2 MR1 GP1BB ZP1 EFCAB9 JAML AMPD1 ETV2 IQUB SLAMF6
GPR55 VCPKMT MEI1 ENTPD4 GGT6 COL22A1 ICAM2 CFAP45

Silenced gene: PNMA3
